BRD-A00267231_HEMADO_ASC_24.0_h_10.0_um
Homo sapiens, Harmonizome dataset LINCS L1000 CMAP Signatures of Differentially Expressed Genes for Small Molecules

Set type: small molecule perturbation
Association: gene-small molecule associations by differential expression of gene following small molecule perturbation
Measurement: gene expression by L1000 assay

Increased expression (61):
PCDH7, CHEK1, CRELD2, EVI2A, F2RL1, CAMK2N1, ATF3, VNN1, NUSAP1, PRKCI, JCHAIN, 1060P11.3, S100A9, EFEMP1, SPTSSA, CTNND1, TNFRSF21, CRABP2, XIST, FGL2, ARL4C, PAFAH1B1, CLCA1, LPAR6, GAGE3,
FABP4, PLBD1, PTGER4, SELENBP1, TRIB1, VPS72, MPZL2, S100A8, IFI16, SGK1, MAOA, IPO13, TRDV3, IL13RA1, CA2, BMP2, MAFF, COL3A1, MAN1A1, EGLN3, TMEM158, FUT1, ADH1B, IL1R1, ANGPT1,
SULF1, FXYD3, GATA6, RGCC, RCAN2, ATP11B, DENND1B, RTN2, ANXA4, IGHM, CD9

Decreased expression (47):
ABCC3, AMFR, AP2B1, ARL4A, ASAH1, BMERB1, CCDC92, CDH2, CLGN, CPS1, CXCL5, CYP1B1, DDX3Y, EIF1AY, FOLR1, HOXC6, ITGBL1, JADE1, KDM5D, KRT7, MAP1B, MSX1, NAP1L1, NFIB, NME4,
NPY, NR3C1, PARP2, PCDH9, PEBP1, PNKP, PRKCB, PTGES, QDPR, RPL36, RPS11, RPS4Y1, SERPINE2, SLCO1B3, SMAD1, SMS, SNHG32, STOM, STXBP2, TFF1, TM4SF1, WDTC1
